Gene list: AD-83-MW95_0.1uM
Species: Homo sapiens
Database: Harmonizome dataset NIBR DRUG-seq U2OS MoA Box Gene Expression Profiles
Description: Dose=0.1uM, Caffeine, Adenosine A2a receptor antagonist;Chitinase antagonist targeting ADORA2A, CHIA (Novartis, 2519)
Link: https://pubchem.ncbi.nlm.nih.gov/compound/2519
Set type: drug perturbation
Association: gene-drug perturbation associations by differential expression of gene following drug perturbation
Measurement: gene expression by RNA-seq

Increased expression (6):
- TIMM8B (translocase of inner mitochondrial membrane 8 homolog B)
- RPS28 (ribosomal protein S28)
- LSM7 (LSM7 homolog, U6 small nuclear RNA and mRNA degradation associated)
- SRMS (src-related kinase lacking C-terminal regulatory tyrosine and N-terminal myristylation sites)
- TFDP1 (transcription factor Dp-1)
- TERT (telomerase reverse transcriptase)
